# TMP269

Organism: Homo sapiens
Source: Enrichr library Proteomics Drug Atlas 2023
Set type: proteins whose abundance changes after treatment with a compound
Resource: https://www.nature.com/articles/s41587-022-01539-0

Up-regulated or higher (146):
MYH15, TMEM135, IL13RA1, TTYH3, SNRNP35, WASHC2C, SCAMP2, KAZN, USP31, MAP1LC3B2, PDSS1, NOMO1, RILPL1, AREL1, ANTKMT, CAV2, SQSTM1, BMP4, GLT8D1, HIKESHI, R3HDM2, SREBF1, CD63, PAM, CCN3,
NAV3, DHRS1, DHDDS, ZNF724, NDFIP2, MFGE8, HSBP1, HAS3, RLIM, H3C1, SLF1, RNF170, MTFP1, CYP24A1, SYT7, PLD6, HAUS1, PLEKHB2, LARP6, CLDND1, CYP1A1, PRELID1, TMEM98, MMP15, FAM3A,
UNC13C, PLA2G15, LARGE2, ABHD3, ICAM5, EXTL2, SFXN2, IRF2, FAT4, ANP32A, POLR3K, TDG, FAM8A1, ALKBH6, APOB, MTCH1, CYP51A1, RAD51AP1, SCARB1, DEPDC1, AREG, TSKU, ZNF431, SGMS2, EREG,
HMGN5, NUS1, NOMO2, METRNL, PPM1L, TMEM222, MIB2, SLC38A2, TM7SF3, ADIPOR1, FBF1, YBX3, TIMMDC1, ALAS1, GPAT2, HS6ST2, TROAP, SLC19A1, ABHD5, LYST, PRELID3B, ASB13, PLIN2, ZC3H12A, TMEM38B,
OTUB2, DGKD, PDLIM5, DUSP4, CYBA, SERINC5, ADGRF1, SLC1A1, ZNF827, TYRO3, MRPL35, CASKIN1, SNTB1, TSPAN3, KDELR2, ABCA2, KMT2D, RNFT2, ATXN2, MT1X, PET100, NDUFB4, ZNF200, AKAP6, SF3A2,
LANCL3, PEX13, TTC3, EIF1AX, MLX, PAFAH2, USP30, ACTG1, FBXL8, RGPD8, ENTPD2, FYCO1, POP7, ERCC6L2, IL6ST, SGSM3, VWDE, CEBPZOS, SEC11C, MDK, ATG2A

Down-regulated or lower (146):
ATP6V1B2, PPP3CC, TEX15, EPC1, TIMM10B, PRG4, DHRS2, CIC, ATXN7L1, MCRIP1, TSPAN4, CACNA2D2, PPTC7, PITX2, PEA15, TCEAL4, SEMA4B, GRK5, RPE, ACTB, TTLL4, VWA1, PDK1, ZNF275, ARSD,
PCLO, LRFN3, TMTC2, ATP7B, PRKCQ, TPPP, RNF13, TRAM2, ZNF184, ZNF865, LRRC8B, HYPK, PFKFB1, RIPK4, PPP1R11, SLC26A2, TRHDE, GMEB2, UQCRFS1, SYNJ2BP, ZNF224, AZGP1, STK36, JUN, BLOC1S4,
TOR4A, TBP, TOX2, CENPH, PRSS23, F13A1, STK17B, SNAPC2, SGSH, KLF5, TTC17, VMA21, HMGCR, FBRSL1, RNF145, YEATS4, NUDT14, CDC42EP3, PFKFB4, UBE2L6, PRKD1, RNF130, RAB37, SORL1, PCBD1,
STK17A, SAT2, KLHL24, TMEM184C, LRP6, SMIM12, CDKN3, POLQ, GRB14, FIG4, CPE, BOK, DAB2, ALKBH1, TNNC2, ARHGAP23, ZNF525, CCDC85B, MLYCD, UCHL5, ATG4C, MCFD2, TMEM131L, SLC30A3, ADCY9,
ZNF414, COMMD6, SELENOW, PNKD, PACSIN1, LIMK1, HIVEP1, HEMK2, ZNF362, SYK, MCOLN1, CTNND2, ROBO3, SAMD4A, DGKE, CETN1, UQCRH, OAF, NKAP, ATXN7L3, DRC4, MARCKS, SF1, EFCAB14, PLSCR1,
COX10, MYH3, COL6A3, SDHAF3, ENC1, SNRPC, SEC14L1, SESN2, MXRA7, NUDT18, CFAP36, MIMS1, BBS2, ZNF654, CKS2, DCLK2, NDUFAF6, HSCB, PMS2, SUMF1, KDM4B
